Set: CPC019 VCAP 24H-BRD-K27151060-10.0
Species: Homo sapiens
Database: Enrichr library LINCS L1000 Chem Pert
Set type: genes differentially expressed after treatment with a drug or compound
Resource: https://clue.io/

Up-regulated or higher (21):
- AKT1 (AKT serine/threonine kinase 1)
- STX1A (syntaxin 1A)
- SNCA (synuclein alpha)
- ADH5 (alcohol dehydrogenase 5 (class III), chi polypeptide)
- HSD17B11 (hydroxysteroid 17-beta dehydrogenase 11)
- KRT8P12 (keratin 8 pseudogene 12)
- MNAT1 (MNAT1 component of CDK activating kinase)
- RBM15B (RNA binding motif protein 15B)
- CDKN2D (cyclin dependent kinase inhibitor 2D)
- ASRGL1 (asparaginase and isoaspartyl peptidase 1)
- DDR2 (discoidin domain receptor tyrosine kinase 2)
- RRP8 (ribosomal RNA processing 8)
- ALDH6A1 (aldehyde dehydrogenase 6 family member A1)
- TPM1 (tropomyosin 1)
- EPN2 (epsin 2)
- CCDC33 (coiled-coil domain containing 33)
- STXBP2 (syntaxin binding protein 2)
- CAST (calpastatin)
- ASMT (acetylserotonin O-methyltransferase)
- CEP72 (centrosomal protein 72)
- ARID5A (AT-rich interaction domain 5A)

Down-regulated or lower (10):
FOLH1, CADM4, IFNA14, EXT1, DUSP7, ABCE1, CALU, NPRL3, KCNJ12, IGFBP6
